Organism: Homo sapiens
Source: Enrichr library LINCS L1000 CRISPR KO Consensus Sigs
Set type: genes differentially expressed after knockdown, knockout, mutation or overexpression of the named gene
Resource: https://maayanlab.cloud/sigcom-lincs/#/Download

Up-regulated or higher (248):
CHP1, ANKRD28, GRB14, DUSP5, MICB, HERC6, INAVA, IARS2, MX2, SCGB2A1, TTR, HNMT, MIF, EFR3A, WASL, CREG1, NNT, IFIT1, ELP1, RPL10, STAP1, DCUN1D4, SCAF4, DUSP4, CYP1A1,
NFAT5, TNNT1, DOCK10, HOXD1, TCTA, HEATR1, ALDH3A1, PAPSS2, RBPJ, ARL4A, UCHL1, DCT, DNMT1, DPP8, COL6A2, MMP1, CYP3A7, IFI44L, HSPA1A, SCGB2A2, CFD, ENPP2, LIF, MDN1, CD69,
NLRP2, HPGD, ABCG2, MAMLD1, NT5E, EMP3, CDKN2A, KLK11, JUN, S100A14, STAT4, SCG2, UBE2J1, EZR, DSTN, TOM1L1, CERK, SERPINB9, C1S, PDE4DIP, KLF2, ACSL5, PYCR1, RASGRP1, TCTN2,
SLC37A4, CDSN, HERC5, NPY, ST3GAL6, RHOA, IFIT2, PTPRM, GAS6, MRPL12, SERPINB1, UGDH, HACD3, HOXB2, COL3A1, CHI3L1, GSR, CP, TNC, GNPAT, DCBLD2, NPTN, CAPN2, BTG3, TUBB6,
S100A10, GATM, CPS1, SCD, MEIS2, COL6A3, SRSF1, XYLT1, EFCAB14, MID1IP1, DUSP6, DAPK1, SLC2A3, SLAMF1, NR3C1, TNFSF9, C1R, GRIA2, IDE, MKNK1, NRCAM, NRDC, COL6A1, AHNAK, GOLM1,
PPFIA1, UBE4A, ADAM12, SCP2, ARPP21, RAB11A, KRT19, KLK10, PRDX2, TYMS, ZFAND6, ABCA1, CBX1, SFN, ADCY2, AKR1B10, GAS1, SNX11, ZWINT, FTH1, MYOF, ECHDC2, TRIB2, YWHAE, CPT1A,
GAL, PSMD14, DOCK4, MAOB, SPAG7, TFPI2, CYP3A4, SERPING1, CDC20, MT1E, PRC1, NR2F2, AKR1C2, MUC16, DSE, AADAC, CYFIP1, UGCG, KRT81, COPB2, DKK1, ARNT2, ADAM19, LRIG1, COG2,
TMEM164, FLG, CPA3, SLC1A3, MT1M, MOCOS, ITGA6, COL1A1, RHOB, PIAS1, DNMBP, STAR, GSTA1, SCGB1D2, CFH, RGS4, ASAP2, TNFAIP6, DNAAF1, ANPEP, RGS2, ATP2B1, PALLD, ADM, PHF11,
SPINK2, XAF1, DMXL2, NFATC3, DSP, CA12, APOA1, CASP2, RAP2C, CRIP1, TM4SF4, IRS2, SCRN1, AKR1C1, HSD11B1, SPON1, MAGEB2, NAT1, PLAU, CD40, KLK5, ESR1, SPRED2, MLPH, FOSL1,
VAMP8, NTS, BIK, BCAR3, INPP4B, GMPR, TBL1X, LRRC59, POSTN, DOK5, CCL8, TOMM20, C3, SLC39A6, TIMP1, IFIT3, EREG, SLC6A3, CLU, ETV5, CXCL10, DNAJA3, AKAP8

Down-regulated or lower (246):
COTL1, CDC42, CTSZ, SEMA5A, LTF, SPTSSA, UBXN7, TMT1A, DNAJC12, RAB15, ATP8A1, MDK, ALOX5, KLHL23, POMZP3, LRP2, QPRT, SERPINB6, C5AR1, KYNU, CPVL, CEACAM6, TACSTD2, SLC19A2, RNF44,
NEDD9, SLC26A4, SDC2, CAVIN2, CFDP1, COL9A3, OXCT1, RPS6KA2, PPBP, PTGER4, APIP, CLIC5, LRP4, MSL2, TCIM, PCLO, QPCT, HIRA, CXCL3, KLHL21, PXDC1, DEPTOR, GNAS, CYFIP2, SEMA3C,
HOMER1, ST6GALNAC2, MCUR1, CDKN1C, ID3, OLFM4, SGCB, KCNJ16, MSRA, ZNF532, LMO3, GAPDH, KRT7, DNAJC15, CLEC7A, FZD1, RELN, NPY1R, FGL2, RNASE6, INPP5A, SCAND1, BANK1, LCN2, SNRPB,
FNBP1L, FABP4, TUBB2B, ANOS1, MYH10, OPN3, CXCL2, CCN2, MGP, SHB, CEACAM8, MCOLN1, SLC12A2, ERBB2, MSL1, LIMCH1, ZIC1, FOS, GRN, FGR, BPI, GSTM3, GPSM2, FRMD4B, S100A8,
DACH1, RGS5, PTN, RPN1, HSD17B6, MNAT1, ATF5, MCCC1, DGKZ, PCDH9, CXCL8, RNF144A, PDLIM2, CAMK2N1, VAV3, PIEZO1, SLC25A46, PCCA, GPR161, CST1, OGFRL1, POR, DAXX, DCPS, MBNL2,
SPON2, MLF1, CCN1, ARG2, IFI16, MMP7, SLC9A1, CLTB, STAP2, NINL, SORT1, AQP1, CADM1, ID1, PLCB4, ITGA4, ELK3, DHTKD1, EGFL6, NREP, BAMBI, HBD, ELF5, TKT, CHN2,
DERA, TLE2, SCPEP1, MMP12, AREG, LACTB2, FASTKD5, SH3TC1, ZNF652, APMAP, BEX4, ANXA3, CAMP, CACNA1D, DMXL1, LBH, SGCE, AGPAT5, FLRT3, ATP11B, STK10, SH3GLB2, CTSS, DENND2D, FLT3,
ETS2, NRN1, BEX1, POGLUT2, KIT, DEFA4, S100A12, RNASET2, AIF1, PIP5K1B, ABL1, TFDP2, BMP7, HDAC9, AGTR1, FBP1, PLAAT1, SLC1A1, TRIM36, S100A7, MAOA, CXCL5, RHOBTB1, SPARC, TMSB15A,
PDHX, ERG, TM4SF1, HSPA2, PLEKHO1, RAB31, PCP4, DUOX2, IFNGR1, THBD, DHCR24, GGH, CCNE2, APOLD1, P3H2, GUCY1A1, ADAT1, PADI2, RAPGEF5, PMEPA1, ICAM2, ZNF32, SELENOP, DDAH2, NEBL,
CSRP2, KCTD12, ATP5F1E, TYROBP, PLBD1, NCF2, CAPN6, HSPB8, PROM1, S100A9, CRYAB, S100P, MAFB, FCN1, ZBTB16, PCSK1N, NFIB, CD93, CXCL14, TBCB, CXCL1

Set: MYLK
